Cloxacillin (sodium)_NCI-H2030
Homo sapiens, Harmonizome dataset Tahoe Therapeutics Tahoe 100M Perturbation Atlas

Cloxacillin (sodium) perturbation in NCI-H2030 cell line (Tahoe Therapeutics)

Set type: drug perturbation
Association: gene-drug perturbation associations by differential expression of gene following drug perturbation
Measurement: gene expression by RNA-seq

Increased expression (100):
- KTN1 (kinectin 1)
- RBM25 (RNA binding motif protein 25)
- COPA (coat protein complex I subunit alpha)
- ARIH1 (ariadne RBR E3 ubiquitin protein ligase 1)
- PLOD2 (procollagen-lysine,2-oxoglutarate 5-dioxygenase 2)
- FMNL2 (formin like 2)
- ZFAND3 (zinc finger AN1-type containing 3)
- HNRNPC (heterogeneous nuclear ribonucleoprotein C)
- WAC (WW domain containing adaptor with coiled-coil)
- HSP90AA1 (heat shock protein 90 alpha family class A member 1)
- SMOC1 (SPARC related modular calcium binding 1)
- ZSWIM6 (zinc finger SWIM-type containing 6)
- HSP90AB1 (heat shock protein 90 alpha family class B member 1)
- PUM2 (pumilio RNA binding family member 2)
- BRD2 (bromodomain containing 2)
- P4HB (prolyl 4-hydroxylase subunit beta)
- CNOT1 (CCR4-NOT transcription complex subunit 1)
- TPM3 (tropomyosin 3)
- TRA2A (transformer 2 alpha homolog)
- UBR5 (ubiquitin protein ligase E3 component n-recognin 5)
- NFAT5 (nuclear factor of activated T cells 5)
- NEDD4L (NEDD4 like E3 ubiquitin protein ligase)
- CCNL1 (cyclin L1)
- GOLGA4 (golgin A4)
- FAM107B (family with sequence similarity 107 member B)
- CUL3 (cullin 3)
- MCL1 (MCL1 apoptosis regulator, BCL2 family member)
- CRIM1 (cysteine rich transmembrane BMP regulator 1)
- ANKRD11 (ankyrin repeat domain 11)
- USP36 (ubiquitin specific peptidase 36)
- LOC102724023 (glutamine amidotransferase class 1 domain containing 3B)
- PCBP2 (poly(rC) binding protein 2)
- PRRC2C (proline rich coiled-coil 2C)
- BIRC6 (baculoviral IAP repeat containing 6)
- HSP90B1 (heat shock protein 90 beta family member 1)
- TOP1 (DNA topoisomerase I)
- RAB7A (RAB7A, member RAS oncogene family)
- SFPQ (splicing factor proline and glutamine rich)
- CSNK1A1 (casein kinase 1 alpha 1)
- WDR43 (WD repeat domain 43)
- POLR2A (RNA polymerase II subunit A)
- NOP58 (NOP58 ribonucleoprotein)
- FLNB (filamin B)
- MACF1 (microtubule actin crosslinking factor 1)
- APLP2 (amyloid beta precursor like protein 2)
- RNF145 (ring finger protein 145)
- PSME4 (proteasome activator subunit 4)
- SAMD4A (sterile alpha motif domain containing 4A)
- SMURF2 (SMAD specific E3 ubiquitin protein ligase 2)
- HELZ (helicase with zinc finger)
- RBM39 (RNA binding motif protein 39)
- DOCK4 (dedicator of cytokinesis 4)
- ZNF207 (zinc finger protein 207)
- MAP4K4 (mitogen-activated protein kinase kinase kinase kinase 4)
- KMT2E (lysine methyltransferase 2E (inactive))
- MSN (moesin)
- HIVEP2 (HIVEP zinc finger 2)
- SLMAP (sarcolemma associated protein)
- EIF5 (eukaryotic translation initiation factor 5)
- ACTN1 (actinin alpha 1)
- KIF5B (kinesin family member 5B)
- SPAG9 (sperm associated antigen 9)
- BASP1 (brain abundant membrane attached signal protein 1)
- PARD3 (par-3 family cell polarity regulator)
- AP2B1 (adaptor related protein complex 2 subunit beta 1)
- CTBP2 (C-terminal binding protein 2)
- EIF4G2 (eukaryotic translation initiation factor 4 gamma 2)
- MLLT10 (MLLT10 histone lysine methyltransferase DOT1L cofactor)
- NDRG1 (N-myc downstream regulated 1)
- TFG (trafficking from ER to golgi regulator)
- TRIO (trio Rho guanine nucleotide exchange factor)
- GLS2 (glutaminase 2)
- MED13 (mediator complex subunit 13)
- EPG5 (ectopic P-granules 5 autophagy tethering factor)
- DSCAM (DS cell adhesion molecule)
- PSMD14 (proteasome 26S subunit, non-ATPase 14)
- SRP54 (signal recognition particle 54)
- UBA6 (ubiquitin like modifier activating enzyme 6)
- KDM5B (lysine demethylase 5B)
- CHD1 (chromodomain helicase DNA binding protein 1)
- KMT2C (lysine methyltransferase 2C)
- SREK1 (splicing regulatory glutamic acid and lysine rich protein 1)
- PPFIBP1 (PPFIB scaffold protein 1)
- PPP6R3 (protein phosphatase 6 regulatory subunit 3)
- TLK1 (tousled like kinase 1)
- ARHGAP26 (Rho GTPase activating protein 26)
- HNRNPM (heterogeneous nuclear ribonucleoprotein M)
- PUM1 (pumilio RNA binding family member 1)
- FBXO11 (F-box protein 11)
- ADAM17 (ADAM metallopeptidase domain 17)
- HSPA9 (heat shock protein family A (Hsp70) member 9)
- HNRNPA1 (heterogeneous nuclear ribonucleoprotein A1)
- UBAP2L (ubiquitin associated protein 2 like)
- GLG1 (golgi glycoprotein 1)
- POTEF (POTE ankyrin domain family member F)
- SUCO (SUN domain containing ossification factor)
- FNDC3B (fibronectin type III domain containing 3B)
- PICALM (phosphatidylinositol binding clathrin assembly protein)
- BRD4 (bromodomain containing 4)
- PRPF40A (pre-mRNA processing factor 40A)

Decreased expression (100):
- GAPDH (glyceraldehyde-3-phosphate dehydrogenase)
- TMSB10 (thymosin beta 10)
- FTL (ferritin light chain)
- GRAMD1B (GRAM domain containing 1B)
- TXNRD1 (thioredoxin reductase 1)
- MT2A (metallothionein 2A)
- TM4SF1 (transmembrane 4 L six family member 1)
- PM20D1 (peptidase M20 domain containing 1)
- PDE4D (phosphodiesterase 4D)
- VIM (vimentin)
- RPL19 (ribosomal protein L19)
- PITPNC1 (phosphatidylinositol transfer protein cytoplasmic 1)
- HSPA5 (heat shock protein family A (Hsp70) member 5)
- RPL23 (ribosomal protein L23)
- TFPI2 (tissue factor pathway inhibitor 2)
- S100A6 (S100 calcium binding protein A6)
- RPS21 (ribosomal protein S21)
- S100A10 (S100 calcium binding protein A10)
- PTMA (prothymosin alpha)
- EIF1 (eukaryotic translation initiation factor 1)
- FTH1 (ferritin heavy chain 1)
- TPT1 (tumor protein, translationally-controlled 1)
- ROBO2 (roundabout guidance receptor 2)
- RPS25 (ribosomal protein S25)
- RPLP0 (ribosomal protein lateral stalk subunit P0)
- RPLP1 (ribosomal protein lateral stalk subunit P1)
- OSMR (oncostatin M receptor)
- COXFA4L3 (cytochrome c oxidase associated subunit FA4L3)
- SCD (stearoyl-CoA desaturase)
- BICC1 (BicC family RNA binding protein 1)
- TFPI (tissue factor pathway inhibitor)
- CFLAR (CASP8 and FADD like apoptosis regulator)
- CYP1B1 (cytochrome P450 family 1 subfamily B member 1)
- IER3 (immediate early response 3)
- RPS5 (ribosomal protein S5)
- EFNA5 (ephrin A5)
- NQO1 (NAD(P)H quinone dehydrogenase 1)
- ERO1A (endoplasmic reticulum oxidoreductase 1 alpha)
- YWHAZ (tyrosine 3-monooxygenase/tryptophan 5-monooxygenase activation protein zeta)
- LANCL1 (LanC like glutathione S-transferase 1)
- THSD4 (thrombospondin type 1 domain containing 4)
- RPL35A (ribosomal protein L35a)
- RPS16 (ribosomal protein S16)
- RPS23 (ribosomal protein S23)
- RPL8 (ribosomal protein L8)
- RPS24 (ribosomal protein S24)
- KLF6 (KLF transcription factor 6)
- HDAC9 (histone deacetylase 9)
- AHNAK (AHNAK nucleoprotein)
- RPS15 (ribosomal protein S15)
- RPS19 (ribosomal protein S19)
- S100A9 (S100 calcium binding protein A9)
- RPL36 (ribosomal protein L36)
- MTHFD1L (methylenetetrahydrofolate dehydrogenase (NADP+ dependent) 1 like)
- RPS20 (ribosomal protein S20)
- SERF2 (small EDRK-rich factor 2)
- RPS27A (ribosomal protein S27a)
- RPL34 (ribosomal protein L34)
- RPS29 (ribosomal protein S29)
- NCOA7 (nuclear receptor coactivator 7)
- NNMT (nicotinamide N-methyltransferase)
- RAD21 (RAD21 cohesin complex component)
- ANXA2 (annexin A2)
- RPL37 (ribosomal protein L37)
- RPL7 (ribosomal protein L7)
- FGB (fibrinogen beta chain)
- PTP4A1 (protein tyrosine phosphatase 4A1)
- RPL31 (ribosomal protein L31)
- RHOA (ras homolog family member A)
- LGALS1 (galectin 1)
- SLC38A2 (solute carrier family 38 member 2)
- RPL4 (ribosomal protein L4)
- RPS8 (ribosomal protein S8)
- TMEM123 (transmembrane protein 123)
- SLC2A3 (solute carrier family 2 member 3)
- RPL30 (ribosomal protein L30)
- EDIL3 (EGF like and discoidin domains 3)
- NAMPT (nicotinamide phosphoribosyltransferase)
- MYL12B (myosin light chain 12B)
- YWHAE (tyrosine 3-monooxygenase/tryptophan 5-monooxygenase activation protein epsilon)
- CAVIN1 (caveolae associated protein 1)
- SLC7A11 (solute carrier family 7 member 11)
- IGF1R (insulin like growth factor 1 receptor)
- PFDN2 (prefoldin subunit 2)
- SVIL (supervillin)
- ITFG1 (integrin alpha FG-GAP repeat containing 1)
- RPS14 (ribosomal protein S14)
- AHR (aryl hydrocarbon receptor)
- NPC1 (NPC intracellular cholesterol transporter 1)
- SRP14 (signal recognition particle 14)
- RPL26 (ribosomal protein L26)
- RPL11 (ribosomal protein L11)
- RPL38 (ribosomal protein L38)
- MAP3K20 (mitogen-activated protein kinase kinase kinase 20)
- ARL6IP1 (ARL6 interacting reticulophagy regulator 1)
- MYL12A (myosin light chain 12A)
- FDPS (farnesyl diphosphate synthase)
- BHLHE40 (basic helix-loop-helix family member e40)
- RPS27 (ribosomal protein S27)
- PYGL (glycogen phosphorylase L)
